Organism: Homo sapiens
Source: Enrichr library RNAseq Automatic GEO Signatures Human
Set type: genes differentially expressed between conditions of a GEO RNA-seq study

Up-regulated or higher (250):
HECTD3, MYO18A, AC012314.6, BICC1, ATL1, ATP2B4, TRANK1, ADD1, CORO2A, IGFBP3, SFN, FOSL2, EPHB2, IGFBP7, STC1, SH3BGRL3, ZBTB38, CPA4, LGALS1, CSPG4, STAM2, SNX7, RNF213, VSIR, PXDN,
F2RL1, ZCCHC24, MCC, WDTC1, LAPTM5, FAM167A, MMP1, TTC9, ADAMTSL4, SYNE2, MYADM, AC023283.1, RPS6KA2, CCBE1, FLNB, NGEF, IRF9, KIAA1217, PINK1, GPR153, PLAT, ADGRG1, LIMCH1, TCN2, GTF2IP1,
ATXN1, WIPI1, CORO2B, SVIL, PTGES, RADX, GM2A, PSMB9, PTPRE, L1CAM, CERCAM, AP003419.11, TGFBR2, WDFY1, RHOC, HIVEP2, ABHD2, ALDH3A1, SH3PXD2A, LDLR, RGPD6, TMCC3, MGLL, STAT2, DENND5B,
ARHGAP31, DNAH2, FAM114A1, ROR1, ANO3, ECM1, PLOD1, CALCOCO1, SPDYE10, MAGED2, ERGIC1, PSD4, AHNAK2, RPL3P4, ABHD4, B3GNT7, AC012314.1, AHNAK, ARMCX2, ANXA6, MMP24OS, TIMP2, SEC24D, CDC42EP2, ADGRF5,
ARL4C, GPX3, EPB41L1, PITPNM3, MOB3A, HID1, CD59, MRC2, CPNE2, SYNJ2, FBXL5, AC096949.1, MYH9, TUBA1A, DYSF, UBE2L6, SH3BGRL, UBE2F-SCLY, AC012314.2, ITGA6, CAPN2, CYP26B1, RP1-130H16.18, AC012314.5, SPDEF,
GALNT10, COL8A1, MYL9, PDZD2, MARCHF2, ORAI3, CMKLR2, IGFBP1, SECTM1, OAS3, HLA-DMB, AC012314.4, ADGRE5, CYTH4, PRKACA, PTK2B, AC127070.1, PLOD2, EPN2, COL12A1, GBP3, RAB5B, URGCP, KRT80, AC012314.3,
DKK1, IGFBP4, CD99L2, MVP, RP11-497H16.7, TWSG1, TANC2, HIF1A, CHST15, CCNG2, TGFBI, FBLN1, ITGB4, HLA-DMA, SYNC, HLA-DPA1, RETREG1, SOS2, SPECC1, CDA, SLC6A9, RAC2, PRSS23, GALNT5, NT5E,
BNIP3L, ITGA3, WBP1, SERPINB9, SLC25A42, RP11-598P20.5, DPYSL2, UNC13B, BCL2L1, COXFA4L3, CAT, EPAS1, PLAU, CIITA, KRT8, PPARA, NEDD8-MDP1, PPP1R18, KRT19, IRF2, CLSTN1, PDE10A, AC113404.1, TGM2, VGLL3,
HLA-DRB1, HLA-DRA, EFEMP1, ARHGEF40, CTSB, GPC4, SFXN3, PLPP3, SEMA3F, KIF3C, GNAI2, MAMDC2, TGFA, ABI3BP, TANGO2, NMNAT2, EHD3, ZNF185, CCNA1, NCOA1, OAS2, TNNT1, PRLR, P4HA2, SNAP91,
EPHA4, SEL1L3, TNS3, DMBT1, IQGAP1, SERPINB6, HLA-DRB3, FUCA1, WNT9A, SERINC2, RP11-343C2.9, LAMB2, CD74, H3P6, MAP1B, OPTN, RAB37, MACF1, COL4A4, EFR3B, SLC1A4, ZBTB4, MAGEC2, MMP14, CLSTN3

Down-regulated or lower (250):
AASDHPPT ACVR2B ADGRA2 ADGRL1 AGPAT5 AHRR AL589743.1 ANKRD16 ANKRD30A APOC1 APOLD1 ARC ASB13 ASPNAT BCL11A BLMH BOLA3 C9orf40 CCNB1IP1 CCND2 CCT4 CCT6A CD24 CD40 CDC25A
CEBPA CENPV CHD7 CKB CNBP CNTNAP3B COBL CRABP2 CREBZF CRLS1 CSTF3 CTC-435M10.3 DAZAP1 DCUN1D5 DDT DDTL DDX18 DDX51 DDX55 DKC1 DNAJC2 DNALI1 DNPH1 DUSP2 DUT
DUXAP9 DYRK2 EAF2 EBF3 EEF1E1 EIF1AX EIF3J EIF5B ENTR1 EPOP EXOSC2 FABP5 FAM216A FBXO41 FERMT1 FKBP4 FLVCR1 FMC1 FO538757.1 GABRA3 GABRE GALNT18 GCFC2 GCSH GEMIN5
GGCT GJA1 GRB14 GTF2H2C_2 H1-4 H2AC13 H2AC14 H2AC4 H2BC1 H2BC11 H2BC13 H2BC5 H3-7 H3C1 H3C12 H3C13 H3C14 H3C15 H3C2 H4C11 H4C15 H4C3 HES4 HMGB1P10 HNRNPA0
HNRNPA2B1 HNRNPA3 HNRNPAB HNRNPU HS6ST2 HSPD1 HSPE1 IER5L IQCB1 ISCA1P1 KBTBD11 KISS1 KLF16 KLHL23 LGR5 LOC102724594 LRATD2 LRPPRC LRRC8B LY6G5B LY6K MAGEA12 MAGEA2 MAGEA6 MAIP1
MARS2 MESP1 MPHOSPH10 MPLKIP MRPL12 MRPS2 MRPS25 MT1A MT1E MYC MYO5B NAA25 NCS1 NDUFAB1 NEU3 NLE1 NMB NOLC1 NOP56 NPM1 NPM3 NSMCE4A NT5C3A NUCLEOLIN P3H3
PCDH7 PDCD2 PDCD2L PDE3B PELI2 PFAS PFDN2 PGAM5 PIK3AP1 PLK5 PLXDC2 PNO1 PNPT1 PODXL2 POLE4 POLR1A POLR1H POLR3G PPA1 PPAT PPFIBP2 PRDX4 PRMT3 PRPF38B PRRX1
PTCH2 PTGES3 PTMA PUS1 PYGL RABEPK RAP1GAP2 RFPL4A RFPL4AL1 RGPD5 RMND5A RNF138 RP11-299H22.3 RP11-371A22.1 RP11-468E2.2 RP11-545J16.1 RP11-728K20.1 RP11-77K12.1 RPIA RPL22 RPL22L1 RPL29 RPL31 RPL5 RRP7BP
RSL1D1 SACK1A SAMSN1 SAPCD2 SCARF2 SET SETD6 SFXN1 SFXN4 SINHCAF SLC25A32 SLC25A33 SLC43A1 SLC5A6 SLITRK2 SMG1P2 SNAPC4 SNRPB SNRPN SNX10 SORD SPDYE9 SRSF7 STRBP SURF6
TENM1 TERT TEX10 TFAM TIE1 TIMCC TIMM44 TIMM9 TMEM201 TOMM20 TRIM9 TSEN54 TXNDC5 UBE2SP2 WDR12 WDR3 WDR43 WDR5 WDR77 YDJC ZNF232 ZNF354B ZNF593 ZNF692 ZNRF3

Gene list: Genome-Wide C-Myc-Depleted Rescued Mda-Mb-231Brm GSE106312 2
Study: GSE106312
